# MECOM KD HUMAN GSE16238 CREEDSID GENE 2341 DOWN

Organism: Homo sapiens
Source: ChEA3 benchmark signatures
Content: genes that go down after a single transcription factor is knocked out, knocked down or overexpressed (GEO study)

Genes (294):
ABHD3, ACLY, ACOT13, AHSA1, AIMP2, AKR1B1, AKR1C1, AKR1C2, AKR1C3, ALYREF, AMZ2, ANLN, ANP32B, ANXA1, APEX1, ARL6IP1, ATIC, ATP1B1, ATP5MK, ATP6V1A, ATP6V1E1, ATP6V1G1, BUB3, C1QBP, CACYBP,
CBFB, CCL2, CCNA2, CCNB1, CCT2, CCT4, CCT5, CCT6A, CDC20, CDK1, CDKN3, CDV3, CEP55, CETN3, CIAO2B, CKS1B, CKS2, CMTM6, COX5A, COX7A2, CPOX, CSE1L, CTSA, CXCL5, CYCS,
DCAF6, DCBLD1, DCK, DCTN6, DDX21, DDX47, DECR1, DEK, DEPDC1, DERA, DHCR7, DHX15, DIO2, DKC1, DNTTIP1, DNTTIP2, DPP3, DTL, DUT, DYNLL1, DYNLT1, EDIL3, EEF1B2, EIF2S2, ENOPH1,
EPS8, ERH, FABP5, FBL, FDFT1, FKBP14, G6PD, GARS1, GCLC, GCLM, GLA, GLO1, GMNN, GNL3, GOLT1B, GPX4, GRPEL1, GSTP1, GTF3C6, H2AZ1, H3-3B, HAT1, HDAC1, HJURP, HLTF,
HMGB2, HMGCS1, HMGN1, HMGN2, HMMR, HNRNPAB, HNRNPH1, HSP90AB1, HSPA8, HSPD1, IARS1, IARS2, IDH1, IDI1, IER5, ILF2, INSIG1, INTS13, JTB, KITLG, KPNA2, LDHB, LINC00942, LITAF, LIX1L,
LURAP1L, MACROH2A1, MAD2L1, MAGEA6, MALAT1, MAP2, MARCKSL1, MCM2, MCM3, ME1, METTL5, MIR1244-3, MKNK2, MLLT11, MMP7, MPLKIP, MRFAP1, MRPL3, MRPL33, MRPL51, MRPS15, MRPS23, MRPS24, MRPS30, MSMO1,
MT-ATP6, MT-CO1, MT-ND2, MT-ND3, MT-ND4, MTCH1, MTHFD1, MTHFD2, MYC, NDUFAB1, NDUFB4, NDUFB9, NHP2, NID2, NME1, NME7, NMRAL2P, NOP56, NR0B1, NRAS, ODC1, PABPC3, PAICS, PBK, PCLAF,
PCNA, PDLIM1, PFN2, PGK1, PIR, PLK2, PPA1, PRC1, PRDX1, PRDX3, PSMB4, PSMB5, PSMC6, PSMD10, PSMD4, PSME3, PSMG1, PTGES3, PTGR1, PTMA, PTMAP5, PTTG1, RAB10, RABGGTB, RACGAP1,
RAD23A, RANBP1, RBBP8, RBMS1, RFC4, RGS2, RNASEH2A, RPA3, RPL11, RPL17, RPL19, RPL24, RPL27, RPL30, RPL36A, RPS17, RPS7, RPS8, RRM2, RSL24D1, RUMY4, S100A2, SCD, SELENOK, SERPINA3,
SFN, SKP2, SLBP, SLC25A5, SLIRP, SMIM15, SNAPC1, SNHG16, SNRNP27, SNRPB, SNRPD1, SNRPD3, SNRPE, SNRPF, SOD1, SPP1, SQLE, SRGN, SRXN1, SSB, SSRP1, STIP1, TAGLN2, TALDO1, TBCA,
TDP2, TFAM, THAP12, THBS1, TIMM10, TKT, TM4SF1, TMA7, TMEM123, TMEM14B, TMEM14C, TMEM208, TNPO1, TOMM20, TOMM5, TPX2, TRIM16, TSEN34, TSPAN7, TSPAN8, TUBA1C, TUBA4A, TVP23B, TXN, TYMS,
UBA2, UBE2C, UBE2K, UBE2S, UBE2T, UCK2, UFC1, UGDH, UPP1, UQCRFS1, UQCRH, VAMP7, VBP1, VDAC2, WDR12, YBX3, YRDC, YWHAG, ZWINT
